Perturb_15574_KD_NUSAP1_SRP074246
Homo sapiens, Harmonizome dataset PerturbAtlas Signatures of Differentially Expressed Genes for Gene Perturbations

KD perturbation targeting NUSAP1 in prostatic carcinoma DU145 brain metastasis cell line (Study accession: SRP074246) (PerturbAtlas)

Set type: gene perturbation
Association: gene-gene perturbation associations by differential expression of gene A following perturbation of gene B
Measurement: gene expression by RNA-seq

Increased expression (100):
CAPN2, FGFR1, SAV1, ADAMTSL4, TMEM79, NQO2, CSNK1D, OR2I1, SPTB, TLDC2, EIF2S1, RIPOR3, SLC25A21, SYTL4, SLC15A3, PDZD8, TSTD2, SH2D2A, ZNF444, NCAPD3, RPL10, TOR3A, UQCC2, IL12RB2, EIF2B4,
PLEKHG6, RNF214, AKAP13, ZDHHC8, CACNA2D2, TTC19, TICRR, CTC1, ACO1, XRCC3, CARHSP1, PCNX4, PSMG4, SLC18A1, PSMD6, LIG3, UBXN11, CCNI2, BTBD2, RTRAF, FCHSD1, EMG1, ATXN2, CHRNB1, TRMU,
KIAA1614, PARD6G, PPP2R3C, MTERF2, LRRC34, PHAF1, PIK3CA, NUP50, CCDC159, CSF1R, C22orf23, B9D1, ANKH, GSDME, HRNR, GLS, TSFM, CLNS1A, POLDIP2, DNM2, ASTE1, SLC49A3, IGSF10, WFS1, PDK2,
RBBP4, NUDT3, SGSM2, KHK, TUBA1C, COA1, SMTNL1, MYH10, NOCT, GALNT11, BEST1, SLC5A10, AANAT, QRFP, COX20, TBPL1, SPON1, CDHR2, ABCC6, YIF1A, BNIP2, CARD14, SLC68A1, PHACTR3, SDS

Decreased expression (100):
MLX, DNASE1, KIF2A, SBF2, TLCD3A, ZNF263, FANCD2OS, WDR20, CDC14B, GNB3, SCLT1, CCNK, AFG3L2, VPS9D1, EXOSC9, DIMT1, PLPP1, CLCC1, ZBTB25, NCAPD2, ENOSF1, VPS35L, SRR, PDE6A, SPTAN1,
IMPDH2, ERN2, WTAP, PAX9, SYCP3, TCP1, LCORL, FZD4, LPCAT3, KDM8, TRIM59, FANCL, GPS2, CCDC107, ZNF276, ADCY7, ACSBG1, KLC1, ADCY3, PSMB7, LHFPL5, SRRM2, KRT8, MATCAP2, TSPAN31,
IGFBP7, MTRFR, PDGFRL, ANAPC10, OTUD4, SLC9B1, TNFAIP1, GLIPR1, CRYBG3, IFT80, FSIP1, ENTPD1, RUFY1, ETFBKMT, FARP1, RBM25, TMEM80, ALG1, CNTD1, CNNM2, RMND5B, DNAH11, ACTMAP, NUDT6, FHOD3,
TMEM140, PDZD11, PPP1R13B, TVP23A, TUT1, ASB14, NSD3, CINP, SCAI, HERPUD2, BRI3, METTL5, BBLN, XRRA1, STUB1, MAX, USP34, SEPTIN2, BAZ2A, SPSB2, EFCAB10, SEMA4D, HAS3, EXOC3, RCE1
